Follicular Lymphoma Fl Samples GSE142334 1
Homo sapiens, Enrichr library RNAseq Automatic GEO Signatures Human

Study: GSE142334
Set type: genes differentially expressed between conditions of a GEO RNA-seq study

Up-regulated or higher (250):
TK1, CENPI, RNASEH2A, CDC20, CDCA7, IFNLR1, SPINDOC, SKA3, CBX3, DLD, RAD54B, FEN1, NUDC, ORC1, TEDC2, DSCC1, CTA-313A17.2, DDIAS, DCTPP1, RUVBL2, RPA3, DIAPH3, SLC1A5, NSD2, DTYMK,
TRIP13, SLC29A1, KIF14, CDK4, CDCA5, CDC6, POLD1, IDH1, SHMT1, CTA-313A17.3, CHRNA5, ME2, FOXM1, CKS1B, SNRPB, MRPL51, TONSL, NUDT1, H2BC4, MEF2B, RUMY2, CENPN, DTL, OXCT1, TICRR,
MCM3, MASTL, SAMD1, KIF2C, ESCO2, EIF2AK1, HASPIN, FCHO2, KCNN3, CCNE1, SAE1, EBP, NCAPH, MKI67, ALYREF, FABP5P7, CKS2, GINS2, CDT1, CDKN3, DLGAP5, KIFC1, CDCA8, UBE2S, CTU2,
TUBB3, POLD2, RACGAP1, SSB, SEPHS1, CHAC2, H2AX, SPAG5, MELK, HPRT1, RCC1L, CBFB, RECQL4, FAM81A, MCM7, PSMB6, FARSA, PUS7, NUP155, NCAPG, HJURP, PLK4, ZGRF1, BARD1, ANLN,
DEPDC1, PARVB, QPCT, TUFM, TFDP1, AP1S1, PSMA2, SFXN4, CYB5B, RAD51, KEAP1, MRPS24, CCNB2, RPL39L, EIF3C, CLPTM1L, TUBB, FANCI, RNPS1, RPE, ATP5MC3, PLK1, SLC31A1, H2AC6, MMADHC,
CKAP2L, H2AZ2, SNRPG, PHF19, ZWINT, CASP3, GTSE1, CIT, CDK1, RRM2, IQGAP3, PCLAF, BCKDK, MND1, TUBA1C, RFC3, GARS1, MYLK2, MRM2, UQCRC1, LRRC59, NCAPG2, HMGB3, KMT5A, HMGB1P5,
FBXO43, MCM4, ACAA2, DBF4, NDC1, TPX2, STOML2, KATNAL1, COX8A, ERCC6L, CBX2, HAT1, KIF18B, AC104057.1, DEPDC1B, COXFA4, POLR2D, EZH2, INCENP, CENPA, CTD-2021K4.1, EIF3B, CDCA3, HYLS1, MRPL15,
RP11-379K17.2, PFN1, ACOT7, XRCC2, KPNA2, CYP51A1, ILDR2, C11orf24, CYCS, TMEM38B, MCM8, GINS1, PPP5C, NUTF2, KIF22, KIF4A, MRPL37, CDK2, SUV39H1, BUB1, NDUFAB1, RPL12P12, AURKB, UHRF1, SSRP1,
ARL6IP6, LIN54, BRCA2, E2F2, UBE2C, TUBA1B, PRKAR1B, PHB1, POC1A, RAD54L, CHCHD2, MRPL12, ASF1B, RDM1, PKMYT1, FHOD1, CCNA2, PPIA, STMN1, RP11-424C20.2, SASS6, CCNF, BIRC5, E2F7, TCF19,
CARHSP1, PAQR4, GINS3, UBE2T, BUB1B, ESPL1, CDC25A, SLC17A9, TUBG1, SPC25, FASTKD1, PSMD14, UTP4, MAD2L1, NCAPD2, PCNA, H2AZ1, TCF3, TOP2A, MCM10, TYMS, KCTD5, MCM6, TTK, MRPL17

Down-regulated or lower (250):
SARAF, SCN7A, GPC4, RP11-385D13.1, MROH7-TTC4, PIK3IP1, TRBV30, CYLD, CNTN2, ITGA8, IGHV3-13, IGHV3-47, PROX1, ZCCHC12, SPG11, ACSL6, SPATA13, RTP5, IGHM, ABTB1, RP11-481H12.1, CBX7, CGNL1, PRIMA1, RP11-294C11.2,
GPR34, CFAP91, MPZL3, AL161905.1, LGALS8, SVIL, TMEM191A, IGHV3OR16-9, DCANP1, DUSP16, TAB2, FAAH2, LAT, IL11RA, GNAO1, FOXP2, TRBV4-2, GATA3, AC136616.2, MICAL3, GTF2IRD2B, ZNF880, UTRN, AC233755.2, CST3,
ZNF354C, FAM174B, OBSCN-AS1, ARL4C, ZNF568, PPP2R2B, CAPS, FAS, LTBP4, F10, OFD1, ZNF853, ARID5B, ZNF223, TRAF1, MAPT, GGT7, RHD, ZNF676, SLC14A1, ADAMTS17, PRKCZ, IGHA1, TIGIT, FHIP2B,
MUSK, CACNA2D2, AC008522.1, ZNF80, SCML2, PRKCH, PRKCQ, CD5, RP11-603B24.2, BMP7, HS3ST3B1, COLGALT2, FOXN4, N4BP2L2, SLIT2, ST8SIA1, TMEM71, F7, DNAH1, TESPA1, TENM1, SLC9A9, CDC14B, SCUBE2, NFASC,
ZNF841, IGLV3-12, HOXB2, PLGLB1, ZNF471, TRBV2, PIWIL2, ZFP28, SLC37A3, IGSF10, TTC22, RP3-370M22.8, TFF3, ZNF829, RP11-603B24.1, FAM30B, TRAV10, GZMM, AF011889.5, TTC39B, TSPAN5, PATL2, ABAT, CUBN, FYCO1,
ADHFE1, TSPAN32, PELI2, PCDH19, IL34, FZD7, ICOS, ATXN1, ITK, FTH1P22, AMOTL2, IRF2BP2, THEMIS, RP11-693N9.2, PLCH2, CD6, KDM6B, IPCEF1, MAP3K5, PSTPIP1, GALNT16, DEGS2, ANKK1, RPL21P32, AC026150.6,
RNF212, TRAT1, TSPAN8, RNF125, IFFO2, CNTN1, IL6ST, CD247, CBLB, SOWAHC, RP11-294C11.5, RGPD5, NRTN, PHF24, SCAND3, TRAV39, NEDD9, BOC, FOXA1, GSDMB, MAN1C1, ARAP2, CTLA4, HECA, EDAR,
EGFR, GFRA1, LPCAT1, ZMAT1, GOLGA6A, TNFRSF25, BMAL1, TIAM1, AGAP1, KLHL34, FYB1, AC004076.9, FGD3, TRBC1, HOOK1, CD3D, SIRPB3P, PNRC1, TRBV20-1, RNF150, CRMP1, SPOCK2, TC2N, FXYD7, FZD10,
NTRK3, NEO1, EGR3, PCDHA11, FBLN7, CD3E, LRIG1, RIC3, IQCN, CDKL2, GLB1L2, TRBV4-1, PNMA3, PBXIP1, PCNX2, NRXN3, ZCCHC14, CD28, RPL4P1, CLNK, MBOAT4, CELF6, ABCA2, CARD17P, FYN,
BCL11B, UBQLNL, IGKV2D-26, SH2D1A, TPSD1, TRBV3-1, RP11-287D1.3, PLCL1, ABC13-47488600E17.1, INPP4B, FBXO2, SOD3, NACAD, OBSCN, TRAV4, SIDT1, GCNT4, GALNT9, ZNF831, TNRC6C, GS1-114I9.3, RP11-303G3.6, PLEC, FBRSL1, VIPR2
